Organism: Homo sapiens
Source: CM4AI KOLF21J CRISPRi Gene Perturbation Atlas, Harmonizome

Up-regulated genes (238):
CCNP, CD3D, TLN1, BRDT, RANBP1, BEAN1, ASGR2, MUSK, CD63, LRRC71, NUTM2A, TIPE2, SELENOI, FAM227B, AZIN2, LKAAEAR1, SPART, LY96, GREB1L, EPO, IDUA, OTX1, COL7A1, ASIC4, LOC122526780,
FPGT, OR51I2, DMP1, TYR, TPT1, IRF5, CLTA, ITGAL, MSS51, ADGRA1, ELL3, PDYN, AANAT, DND1, SH3TC2, LAMP3, ZC3H12B, MYT1L, RPL11, GSC, HIGD2A, APOC4, TBXA2R, PTGDS, SYT15B,
CFAP43, DRICH1, ZNF587B, CRTC1, SLC23A3, IGFBP7, EFCAB9, IER5L, FAM9B, EEF1E1, THAP5, PIH1D2, EZR, LOXHD1, IMPDH2, POLR2J2, CYP27B1, FGL2, FCN3, PEX16, NRN1, ZNF569, FBXL8, SLC28A2, CCL27,
MYF6, GPR179, DRD4, IMPG2, MORN5, ERICH3, RSU1, TSSK4, ZNF639, OLFM3, TGM4, COX7B, ZNF345, ALOXE3, PRDM1, TSPAN13, HPR, GPR55, SPMIP3, WNT4, MATN3, DNTT, ARR3, CA3, C10orf90,
PVALEF, MUCL3, SERPINB8, ABCB1, CBLIF, GREP1, DYNLT4, EGLN1, SAPCD1, IGIP, ASB12, ARHGAP40, MDK, CSTF3, C8orf88, NUP50, LAIR1, TIGIT, TNNI1, OSR2, IFNA2, BTF3L4, PLG, GPRC5D, SDR16C5,
IFNE, EGR2, SSTR4, GALNTL5, SSR3, FRG2C, ADAM29, ART1, C2orf78, ZNF98, BIRC7, LRATD1, GALNT9, PRDM7, BORCS5, BEST3, SLC16A11, ITGBL1, AIFM3, SRSF10, CDH5, LRRC4, SRL, NAT2, UTP4,
RIIAD1, EDN3, HSPA2, ZG16B, CATIP, AUNIP, CD6, AOC3, PCDHGA9, TLCD2, GRAP2, HLA-B, BORCS7, PTPN20, SC5D, TXNDC12, RPL21, NPM1, CLEC2A, LY86, UQCRQ, SAP18, OR5A2, STRA8, ELP2,
RDH16, MUC5B, BNIP5, CA4, ADRA1B, CD300LG, RESF1, UBXN4, CRYBA1, RPLP0, SLC8A3, ANKRD55, SLC26A4, ZNF436, TNFRSF18, KCNMB1, PHF24, GRIN1, TTC24, CASP10, CDH17, KRT23, TG, ZNF311, RTL5,
SUCO, CCDC59, RBM18, POU2AF1, HM13, MLN, DTNA, CNEP1R1, SLITRK1, MSX1, PPIP5K1, MISP3, NPFFR1, PHOSPHO1, PCNX1, SLC38A8, CFP, PPIAL4C, ADM, TF, SERPINA11, ABCG5, L1CAM, C3, PAX8,
ZYG11A, PRIMPOL, HAS1, VWC2L, KLRF2, SH3BGRL2, ATP10B, H2AZ2, ENPP6, SULT1C3, CYP3A4, FAM180A, NEK9

Silenced gene: TGFBRAP1
